Set: A549 CELECOXIB 10UM 24H
Species: Homo sapiens
Database: Enrichr library Sciplex Drug Perturbation Signatures 2025
Set type: genes differentially expressed after treatment with a drug or compound
Resource: https://jaspar.elixir.no/

Up-regulated or higher (500):
ABCC2, ABI1, ABTB3, ACLY, ACTG1, ACTN1, ACTN4, ACTR2, ACVR1, ADD2, AFTPH, AGPAT2, AGR2, AHNAK2, AKR1B10, AKR1C1, AKR1C2, AKR1C3, ALDH1A1, ALDH3A1, ALS2, AMBRA1, ANAPC1, ANKIB1, ANKRD11,
ANKRD50, AP2S1, APRT, ARHGAP21, ARHGAP35, ARHGDIA, ARID2, ARL4C, ASAH1, ASPH, ASPM, ASTN2, ASXL2, ATAD5, ATG7, ATP2A2, ATP2B1, ATP5F1D, ATP6AP2, ATRAID, ATRX, AZIN1, BASP1, BCAP31, BICD1,
BLM, BLTP3A, BMAL2, BMP2K, BMP6, BOD1L1, BPNT2, BRI3BP, BRIP1, BTN3A3, BUB1, CA12, CALM1, CALR, CAPZA2, CARM1, CARMIL1, CARS1, CBR1, CCDC47, CCDC57, CCND3, CCNT2, CD151, CD63,
CD81, CDC27, CDIPT, CEACAM6, CELSR1, CENPF, CHCHD2, CHD4, CHN1, CKAP4, CLN6, CLTC, CMIP, CNIH1, COL5A2, COX4I1, COX5A, COX6C, CPEB4, CPLX2, CTCF, CTNNA1, CTSD, CTSL, CTTN,
CXXC1, CYP4F11, CYRIB, DDOST, DDRGK1, DDX27, DENND1A, DMWD, DNAJC5, DOCK7, DTNB, DYNC1H1, DYNC1LI1, EEF1A1, EEF2K, EIF2S3, EIF3H, EIF4G2, ELOF1, EMC10, EMP2, ENO1, EPB41L4A, ERBIN, ERGIC1,
ESYT2, EXOSC5, EYA4, FADS2, FAM107B, FAM13A, FANCC, FASN, FBL, FBXW2, FCF1, FLNA, FLNB, FNBP1L, FOXM1, FOXN3, FTH1, FTL, G2E3, G3BP1, GALNT10, GALNT18, GAN, GAPDH, GATAD2B,
GCLM, GGA3, GIGYF2, GLCE, GLI2, GLIS3, GOLGA3, GOLIM4, GPC1, GPR137, GRB2, GTF2I, H3-3B, HACD3, HEATR5B, HECTD1, HELLS, HIF1A, HIVEP1, HLA-E, HLCS, HMGCR, HNRNPD, HNRNPR, HNRNPU,
HNRNPUL1, HPCAL1, HSBP1, HSD17B10, HSP90AA1, HSP90AB1, HSP90B1, HSPA4, HSPD1, HSPH1, HUWE1, IBTK, ID1, IDH3A, IGF2BP3, INTS10, INTS6, IPO8, ISG20L2, ITFG1, ITM2B, ITM2C, IVD, JPT1, KARS1,
KAT6B, KCMF1, KCNK5, KDELR1, KDM2B, KDM4B, KHSRP, KIF14, KIF3C, KIFC3, KLF13, KLHL28, KMT2A, KPNA1, KPNA4, KRIT1, KRT18, KRT7, KRT8, KRT81, KSR1, KTN1, LAMB3, LARS1, LMAN2,
LMBR1, LMNB1, LOC112694756, LRP5, LRRK1, LSG1, LTBR, LTN1, MAP2K1, MAP2K2, MAP2K5, MAVS, MBNL1, MBTD1, MBTPS1, MCM4, MED13L, MFN2, MGME1, MGST1, MKI67, MLEC, MORC4, MPG, MPRIP,
MRPL45, MRPL48, MRPL51, MSH2, MSI2, MTHFD1L, MTHFD2, MTIF2, MTR, MUSK, MYL6, MYO19, MYRF, NACA, NAE1, NBEAL1, NCAPD2, NCAPH, NCEH1, NDFIP1, NDUFA10, NDUFS8, NFIA, NKAP, NOLC1,
NOP56, NQO1, NQO2, NR5A2, NSRP1, NUCB1, NUDT5, NUP160, ORC5, OS9, OSBPL6, OTUB1, OTUD5, OXNAD1, P3H4, P4HB, PA2G4, PABPC1, PAFAH1B2, PALLD, PCDH9, PCGF5, PDE4B, PDIA3, PDIA6,
PDS5B, PDXK, PFDN1, PFN1, PGRMC2, PIK3C2A, PITPNM2, PKM, PKN2, PLEC, PMM2, PNKP, POLK, POLR2I, POLR2L, PPA1, PPARGC1B, PPIB, PPIG, PPP1R12A, PPP2R5A, PPP2R5E, PRDX4, PRELID3A, PRG2,
PRPF40A, PRR11, PRRC2C, PSAT1, PSMB5, PUS7L, PYGB, QKI, R3HCC1L, RAB10, RAB33B, RABL6, RACK1, RALGAPB, RBM19, RBMX, RC3H1, RCCD1, REEP3, REV3L, RICTOR, RNASE1, RNF126, RNF167, ROBO1,
RPL10A, RPL15, RPL19, RPL23A, RPL26, RPL27, RPL3, RPL32, RPL37, RPL37A, RPL38, RPL39, RPL5, RPL6, RPL7A, RPL8, RPLP0, RPLP1, RPLP2, RPN2, RPRD1A, RPS11, RPS12, RPS15, RPS16,
RPS24, RPS25, RPS3, RPS4X, RPS5, RPS7, RPS8, RRM2, RSL1D1, RSPO3, RYK, S100A10, S100A6, SAPCD2, SCAI, SCLT1, SDC1, SDCBP, SEC63, SEPTIN7, SET, SETD5, SETD7, SH3PXD2B, SIAH1,
SIDT1, SIK3, SLA2, SLC1A5, SLC23A1, SLC25A24, SLC2A1, SLC38A10, SLC3A2, SLC7A11, SLC7A5, SMARCC1, SNRPB, SPAG9, SPIDR, SPINT2, SPRTN, SPTLC2, SRGAP2, SRP72, SRPK1, SSR1, SSR3, SSR4, SSRP1,
ST3GAL2, STAT1, STIL, STK24, STK38, STT3B, STXBP3, SUCLG2, SUN1, SUPT20H, SUPT5H, TAX1BP1, TBC1D14, TBCD, TBL1X, TCF3, TFCP2, TIMP2, TK1, TLN1, TM4SF1, TM9SF4, TMEM259, TMEM260, TMEM43,
TMOD3, TMSB10, TNFRSF1A, TNPO1, TOP2A, TPI1, TPR, TRAM1, TRIP11, TRIP12, TSC22D1, TSKU, TSR1, TUBA1B, TUBB, TUBB4B, TXN2, UBE2G1, UBE2M, UBE4B, UBL4A, UBR5, UBTF, UQCC1, UQCRC2,
USP33, VPS13A, VPS72, WAPL, WDPCP, WDR37, WWC1, YARS1, YME1L1, YWHAB, YWHAE, ZBTB7A, ZC3H13, ZC3HC1, ZCCHC14, ZCCHC8, ZEB1, ZFAND5, ZMAT4, ZMPSTE24, ZNF281, ZNF746, ZNF827, ZRANB3, ZWILCH

Down-regulated or lower (500):
TMEM87A ATP1B3 H4C3 MVP DSTYK PITPNA HNRNPA3 SHANK2 CHD7 SCAF11 AKAP8L ARHGAP26 USP34 SMAD3 PTPRM MAP3K14 SHLD1 CLIP2 RGS17 NMRAL1 FBXL7 USP32 GLS2 GLE1 EZR
PELP1 ZBTB20 RHPN2 TCF7L2 ECT2 ACBD3 CLDN2 ERGIC3 KANSL3 CP ATM GPHN RAP1GAP2 ZNF146 TNFRSF10B NCOR1 STAT3 GCLC EPC1 PPP2R2A PGK1 EXT1 FTO PLEKHA5 DIP2B
GPC6 ADD3 SIPA1L3 LIPH ACTR3 MCPH1 NBAS EGFR PDE4D RBM6 RPS14 MASTL SEPTIN9 ARMH3 HNRNPM RAP1GDS1 TM9SF3 THEM4 CNNM1 NR4A1 PDE10A PLCB4 RMND5A CDK5RAP2 PM20D1
PMEPA1 MKLN1 RAD51B ACACA PTPRK LGALS12 ZCCHC7 KYNU BICC1 CNTLN TLK2 TNRC6A PLA2G4A NEO1 PDE8A THSD7A GPCPD1 SLC20A1 GPATCH8 RNF13 TPM3 CLPTM1 CMSS1 LARP4B CD44
RANBP10 C2CD5 RAP1B PAN3 KIF13B FRMD3 FN1 SPAG1 TASOR2 PHGDH DOCK6 SERPINE1 PUM2 MAP2K4 FAT1 UBE2K GPR75-ASB3 ARHGAP24 DHRS3 PTK2 EHBP1 DAPK1 CEP170 CYB5B DARS1
ELL2 MAP3K3 TEAD1 SPATS2L ZMYND8 TTC17 CAMKMT ITGB1 HIP1 FBXL17 CLASP2 TAF15 DAND5 BRD7 NT5C2 USP36 CDK13 ABCC4 ARFGEF1 GOLGA4 CTTNBP2NL MUC5B TADA2A PERP SINHCAF
SPIRE1 WDFY3 PRKCA SYNRG DENR JMJD1C EGLN1 RAB28 APTX SPPL2A RBFOX3 MAGED1 PCSK5 POGZ WWTR1 MARK3 GPRC5A LITAF IQGAP2 ANKRD44 DSTN TTC28 PLS3 ADCY9 TNS3
WASHC4 AOPEP WAC BMPR2 PLCH1 ABCC3 DLG1 PHKB PTGS2 SF3B2 KMT5B POC1B SGMS1 RAB31 GXYLT1 FGA POTEF SERINC5 XRRA1 CAMK2D DOCK10 DENND5A HP1BP3 DPY19L1 ABCC1
PARN TCF12 RSRC1 MEF2A PCMTD1 ABR MICU1 SRGAP1 IGFBP4 USP15 ATP8B1 RHEB NEMF THSD4 RERE TMC5 TTC7A PBRM1 FBXL20 LLGL2 KANK1 MUC5AC SHLD2 NPAS2 LARGE1
EPB41L1 PRIM2 POFUT3 ZNF644 BCL2L1 ANKRD17 LRMDA UBR2 PTPRA RALGPS2 DIAPH1 TGFBI SBF2 ATL2 SLC35F3 TBC1D22A TRERF1 SCN9A ZNRF3 SLC9A7 CLYBL TUBD1 HDAC8 RPL4 TBC1D8
PIAS1 NUP88 THOC2 ETFA FOXP1 PDLIM5 BCL11B HNRNPC AXL KHDC4 DBF4B KCNT2 ABHD12 SEZ6L2 HIBADH TPM4 COA1 ZFYVE16 NCOA3 LARP1B DUSP4 PLCB1 EML4 NETO2 NCOA2
THRB RILPL1 FAR1 PTPRS CACNA1D RCOR1 UBB RORA FAM193B STAMBP BAIAP2L1 CAPZB GABRB3 HNRNPK DCAF6 ZNF652 BIRC6 SH3RF2 PKP4 ALCAM FANCA TNRC6B PSMD14 PAWR GRN
PRKDC NFAT5 COL4A2 SREBF2 TFPI PON2 ZFAND3 LRRFIP2 YWHAZ ERC2 HECTD4 GRAMD1B PARD3B PAFAH1B1 AKT3 PTPN12 MZT2A ARHGEF28 DCBLD2 NPLOC4 RAB2A ITGB5 PLEKHH2 DOCK4 UBAP1
RETREG3 MED27 MAP4K4 MAP4 TM4SF4 DENND4C MYADM PSD3 CFH EIF4G3 SMC3 ADGRA3 MSH3 ADCY8 KIF13A PCCA BRWD1 HERC1 LHFPL2 XRCC2 NUMB FAF2 MLPH EPB41L5 NR3C1
NVL COQ10B RIMKLB UCK2 L2HGDH SKIL MITF PTPRJ EVA1C TNFAIP8 HSPB1 TFPI2 ANTXR1 TPCN1 PARD3 ZNF394 HS2ST1 TOM1L1 CNTNAP3 SH3KBP1 ASH1L UNK FBXO11 DNMBP TP63
SEC61A1 SLC49A4 SLC2A13 CDC42BPB ABHD3 CELF1 NAP1L4 IQSEC2 GRAMD1A BMPR1B OPA3 PDS5A MDM2 CYSTM1 ELMO1 PEAK1 CACNA2D1 CUX1 PRELID2 GNE TMEM123 ARRB1 PLPP1 DENND4A RPS6KA3
YWHAQ ANKRD27 SHMT1 ADGRE5 SIL1 NLK ABI2 EFNA5 PPP3CA CERS6 RTN4 WWOX DNAJC7 AHI1 SRPK2 ITGA6 TRPM7 DNAAF9 HGD ARL15 TAPBP SF3B3 PRKD2 SNX14 INO80
LIMCH1 RHOBTB1 TAOK3 NRG1 SLC25A21 IFT43 GALM USPL1 FHIT IREB2 IMMT FSTL4 CHST11 ZFR UBE3C PLS1 MMS19 ZNF609 CUL1 IRS2 PPP6R3 PSME4 TYW1 CSE1L TRIO
CNTNAP3B PTEN R3HDM1 FAM222B TRAF3 RAB11FIP3 KIF5B UBE2Q2 FRMD5 ZSWIM6 CSGALNACT1 PER2 LPGAT1 BCAS3 BAZ1B NCOA1 LPP USP3 RBM39 TENT2 FUS PCNX2 PDE1C MRPS27 MCU
SRSF4 ZBTB4 CEP95 CYP24A1 WWP2 GFM2 RPRD2 BABAM2 PUS7 SLC25A43 CREB3L2 PTGR1 DUSP16 MGLL FCGBP CNTN1 LMNA RBM26 VMP1 OGA SETD2 MAML3 ATOSA PDCD4 SYT1
